Organism: Homo sapiens
Source: Enrichr library LINCS L1000 Chem Pert
Set type: genes differentially expressed after treatment with a drug or compound
Resource: https://clue.io/

Up-regulated or higher (35):
- ZRSR2 (zinc finger CCCH-type, RNA binding motif and serine/arginine rich 2)
- AGFG2 (ArfGAP with FG repeats 2)
- ZNF84 (zinc finger protein 84)
- ZZEF1 (zinc finger ZZ-type and EF-hand domain containing 1)
- CRTC3 (CREB regulated transcription coactivator 3)
- HSPH1 (heat shock protein family H (Hsp110) member 1)
- DSG2 (desmoglein 2)
- SSTR3 (somatostatin receptor 3)
- ADH5 (alcohol dehydrogenase 5 (class III), chi polypeptide)
- ZNF839 (zinc finger protein 839)
- C19orf53 (chromosome 19 open reading frame 53)
- APOE (apolipoprotein E)
- ERC2 (ELKS/RAB6-interacting/CAST family member 2)
- NOTCH1 (notch receptor 1)
- POLR1HASP (POLR1H antisense, pseudogene)
- ZNHIT1 (zinc finger HIT-type containing 1)
- ZYX (zyxin)
- PTK2B (protein tyrosine kinase 2 beta)
- ZSCAN16 (zinc finger and SCAN domain containing 16)
- GHR (growth hormone receptor)
- PLXNA1 (plexin A1)
- ASGR2 (asialoglycoprotein receptor 2)
- IGHM (immunoglobulin heavy constant mu)
- ZPBP (zona pellucida binding protein)
- ZNRF4 (zinc and ring finger 4)
- CSGALNACT2 (chondroitin sulfate N-acetylgalactosaminyltransferase 2)
- BRCA2 (BRCA2 DNA repair associated)
- CYP2W1 (cytochrome P450 family 2 subfamily W member 1)
- ZSCAN12 (zinc finger and SCAN domain containing 12)
- ZP2 (zona pellucida glycoprotein 2)
- GADD45B (growth arrest and DNA damage inducible beta)
- ZNF93 (zinc finger protein 93)
- EIF3A (eukaryotic translation initiation factor 3 subunit A)
- ALDH3A2 (aldehyde dehydrogenase 3 family member A2)
- CRY2 (cryptochrome circadian regulator 2)

Down-regulated or lower (67):
- C1orf116 (chromosome 1 open reading frame 116)
- CCDC91 (coiled-coil domain containing 91)
- ANKRD2 (ankyrin repeat domain 2)
- B4GALT3 (beta-1,4-galactosyltransferase 3)
- HBS1L (HBS1 like translational GTPase)
- JMJD7 (jumonji domain containing 7)
- ITGB5 (integrin subunit beta 5)
- TRAPPC3 (trafficking protein particle complex subunit 3)
- CNOT8 (CCR4-NOT transcription complex subunit 8)
- TMEM230 (transmembrane protein 230)
- RECK (reversion inducing cysteine rich protein with kazal motifs)
- MAPKAPK2 (MAPK activated protein kinase 2)
- LILRA5 (leukocyte immunoglobulin like receptor A5)
- CLOCK (clock circadian regulator)
- KIF18B (kinesin family member 18B)
- ALDH9A1 (aldehyde dehydrogenase 9 family member A1)
- ADAMTS7 (ADAM metallopeptidase with thrombospondin type 1 motif 7)
- RGS2 (regulator of G protein signaling 2)
- ALDH18A1 (aldehyde dehydrogenase 18 family member A1)
- COPS8 (COP9 signalosome subunit 8)
- ITPKC (inositol-trisphosphate 3-kinase C)
- XBP1 (X-box binding protein 1)
- EI24 (EI24 autophagy associated transmembrane protein)
- SZRD1 (SUZ RNA binding domain containing 1)
- RRAGA (Ras related GTP binding A)
- ANXA11 (annexin A11)
- ARMH3 (armadillo like helical domain containing 3)
- INKA2 (inka box actin regulator 2)
- CHML (CHM like Rab escort protein)
- HLA-DRA (major histocompatibility complex, class II, DR alpha)
- ABCE1 (ATP binding cassette subfamily E member 1)
- APMAP (adipocyte plasma membrane associated protein)
- MFNG (MFNG O-fucosylpeptide 3-beta-N-acetylglucosaminyltransferase)
- DYNC1LI2 (dynein cytoplasmic 1 light intermediate chain 2)
- STAMBP (STAM binding protein)
- CALU (calumenin)
- H2BC4 (H2B clustered histone 4)
- P4HA2 (prolyl 4-hydroxylase subunit alpha 2)
- TAFAZZIN (tafazzin, phospholipid-lysophospholipid transacylase)
- PRAMEF11 (PRAME family member 11)
- VPS50 (VPS50 subunit of EARP/GARPII complex)
- CDKN2A (cyclin dependent kinase inhibitor 2A)
- ENPP1 (ectonucleotide pyrophosphatase/phosphodiesterase 1)
- CNOT3 (CCR4-NOT transcription complex subunit 3)
- CD24 (CD24 molecule)
- IFI44L (interferon induced protein 44 like)
- DKC1 (dyskerin pseudouridine synthase 1)
- PSMD9 (proteasome 26S subunit, non-ATPase 9)
- CCDC25 (coiled-coil domain containing 25)
- NRIP3 (nuclear receptor interacting protein 3)
- ATP2B3 (ATPase plasma membrane Ca2+ transporting 3)
- NPR1 (natriuretic peptide receptor 1)
- ELOC (elongin C)
- IGF2BP2 (insulin like growth factor 2 mRNA binding protein 2)
- C11orf71 (chromosome 11 open reading frame 71)
- TEAD3 (TEA domain transcription factor 3)
- TSKU (tsukushi, small leucine rich proteoglycan)
- DDX49 (DEAD-box helicase 49)
- CCND2 (cyclin D2)
- CDC14B (cell division cycle 14B)
- CLEC1B (C-type lectin domain family 1 member B)
- ALDOA (aldolase, fructose-bisphosphate A)
- PPP1R13L (protein phosphatase 1 regulatory subunit 13 like)
- ODR4 (odr-4 GPCR localization factor homolog)
- NALF2 (NALCN channel auxiliary factor 2)
- HHLA1 (HHLA1 neighbor of OC90)
- NOS2 (nitric oxide synthase 2)

Gene set: CPC006 HA1E 24H-cay10618-10.0
